Organism: Homo sapiens
Source: PTMsigDB
Category: sites that change under a treatment, curated by PhosphoSitePlus

Proteins with sites that go up (14):
- ATM (ATM serine/threonine kinase): S1981 up; PMID 16293623, 17015476, 17124492, 15539948
- CDC25C (cell division cycle 25C): S216 up; PMID 17409144, 10786669
- CDK1 (cyclin dependent kinase 1): Y15 up; PMID 17210576, 19477925
- CHEK1 (checkpoint kinase 1): S296 up; S317 up; S345 up; PMID 19091954, 20639859, 16783362, 18353973, 16293623, 12588868 and 19 more
- CHEK2 (checkpoint kinase 2): T68 up; PMID 16940182, 10973490, 17124492, 20160490, 18614045
- H2AX (H2A.X variant histone): S139 up
- MCM2 (minichromosome maintenance complex component 2): S108 up; PMID 15210935, 23993743
- NBN (nibrin): S343 up; PMID 16783362, 17526493
- RAD17 (RAD17 checkpoint clamp loader component): S656 up; PMID 11687627, 11418864
- RAD9A (RAD9 checkpoint clamp component A): S272 up; PMID 12709442, 11278446
- RPA2 (replication protein A2): S23 up; S29 up; S33 up; T21 up; PMID 19843584, 20154705, 26237679, 17035231, 19704001
- SMC1A (structural maintenance of chromosomes 1A): S966 up; PMID 11877376, 17526493, 17015476, 26237679
- TP53 (tumor protein p53): S15 up; PMID 12588868, 11865061, 19477925, 12606585, 18614045
- TRIM28 (tripartite motif containing 28): S824 up; PMID 16862143, 21851590

Signature: HYDROXYUREA
